Gene list: Ferulic acid_SNU-423
Species: Homo sapiens
Database: Harmonizome dataset Tahoe Therapeutics Tahoe 100M Perturbation Atlas
Description: Ferulic acid perturbation in SNU-423 cell line (Tahoe Therapeutics)
Set type: drug perturbation
Association: gene-drug perturbation associations by differential expression of gene following drug perturbation
Measurement: gene expression by RNA-seq

Increased expression (100):
MYH9, COL6A3, TRIO, VEGFA, FN1, SOD2, IGFN1, FRMD4A, PDE10A, EEF2, NAV2, TNIP1, SPTBN1, KCNMA1, SMAD3, CADM1, HUWE1, CEP250, NONO, GRIN2A, FLNA, MYOF, ZMIZ1, MSN, MACF1,
FNDC3B, MLPH, PABPC1, SFTPA2, HNRNPA1, DST, IGFBP3, COL5A1, TANC2, RPS10, ATXN1, ATP13A3, EEF1A1, CDH13, ARRDC3, ABCA1, RAI14, AKAP12, NAV1, MICAL2, DCBLD2, BHLHE40, ITGB1, RPL3, AGAP1,
COL8A1, SERPINE1, HNRNPA2B1, ZMYND8, HIVEP2, FLNB, CD44, PTPRJ, LPP, FMNL2, TGFBI, MMP12, PLEC, CALR, DYNC1H1, PFKP, TMSB4X, APP, NDRG1, PAPPA, CUL4B, SREBF2, GALNT2, ZNF292, EGFR,
GBE1, MKI67, TENT5A, TPM3, DDX17, WSB1, SEPTIN9, VCAN, SLC41A2, TRAM2, AFDN, ITPR3, HSP90AB1, TPM1, SHB, TNS3, RAD51B, ACTN1, HSP90B1, C3, AMPD3, NUMA1, AKT3, PFKFB4, BACE2

Decreased expression (100):
GAPDH VIM FTL MT2A TPT1 TMSB10 RPS24 MARCKS RPL35A BICC1 EIF1 RPS6 SPARC RPLP1 HSPA5 PNRC1 RPLP2 IER3 RPL36A IFIT3 DEK IFITM3 IFI16 IFIT2 VDAC1
CTSD RPS19 SCD SLC38A2 UBC HSP90AA1 RPS25 UBE2B NCOA7 RPS14 RPL7A GPC6 RPL28 GNAS RPS20 RPL12 IFI6 RPL34 DSTN TXNIP RAP1B RPL32 RPL27A IFIH1 RPS23
RPL19 NUCKS1 GLIPR1 ASH1L EIF2S3 IFITM1 B2M ZSWIM6 LDHA RPS16 MT1X POTEF ALCAM ATP2B1 VMP1 RPLP0 OSMR NABP1 RPL31 VCL TIMP2 ATP6AP2 PHIP RTN4 RPS29
PARP14 ASPM RPL5 RPS21 ENO1 VTI1A RPS11 SLC25A36 KPNB1 TUBA1B EIF2S2 UBB SGO2 BTG1 TMEM41B TUT7 RPL37 SP100 XAF1 RPL15 RPL21 RNF24 RHOBTB3 PERP HMGB1
